LJP005 SKBR3 3H-radicicol-0.04
Homo sapiens, Enrichr library LINCS L1000 Chem Pert

Set type: genes differentially expressed after treatment with a drug or compound
Resource: https://clue.io/

Up-regulated or higher (26):
KRT18, FN1, IFI27, CNDP2, DUSP1, SORBS3, BAG3, HSP90AA1, PON2, IGFBP4, DDIT4, LAPTM4B, ANXA2, SFN, KRT5, HSPA2, DKK1, HSPH1, RHOB, FABP4, DNAJB1, HSPA1A, HSPB1, HSPA8, HSPA6,
GARRE1

Down-regulated or lower (50):
- NMU (neuromedin U)
- TMSB15A (thymosin beta 15A)
- GUCY1A1 (guanylate cyclase 1 soluble subunit alpha 1)
- GREM1 (gremlin 1, DAN family BMP antagonist)
- CCND2 (cyclin D2)
- ALDOB (aldolase, fructose-bisphosphate B)
- GSTP1 (glutathione S-transferase pi 1)
- COL14A1 (collagen type XIV alpha 1 chain)
- BCL11A (BCL11 transcription factor A)
- SAMSN1 (SAM domain, SH3 domain and nuclear localization signals 1)
- SOX11 (SRY-box transcription factor 11)
- SATB1 (SATB homeobox 1)
- SERPINA1 (serpin family A member 1)
- IER3 (immediate early response 3)
- SPP1 (secreted phosphoprotein 1)
- ETS2 (ETS proto-oncogene 2, transcription factor)
- CD52 (CD52 molecule)
- MYH11 (myosin heavy chain 11)
- RTN1 (reticulon 1)
- SLC39A8 (solute carrier family 39 member 8)
- PLAT (plasminogen activator, tissue type)
- NCF2 (neutrophil cytosolic factor 2)
- CEACAM6 (CEA cell adhesion molecule 6)
- LMO2 (LIM domain only 2)
- IGFBP2 (insulin like growth factor binding protein 2)
- HES1 (hes family bHLH transcription factor 1)
- CCL2 (C-C motif chemokine ligand 2)
- DEPTOR (DEP domain containing MTOR interacting protein)
- LTF (lactotransferrin)
- EPN2 (epsin 2)
- OLFM4 (olfactomedin 4)
- MN1 (MN1 proto-oncogene, transcriptional regulator)
- PRKAR2B (protein kinase cAMP-dependent type II regulatory subunit beta)
- CPE (carboxypeptidase E)
- CEACAM5 (CEA cell adhesion molecule 5)
- PDZRN3 (PDZ domain containing ring finger 3)
- MEIS2 (Meis homeobox 2)
- ZDHHC11 (zDHHC palmitoyltransferase 11)
- REEP1 (receptor accessory protein 1)
- C7 (complement C7)
- PEG3 (paternally expressed 3)
- NCAM1 (neural cell adhesion molecule 1)
- OSBPL10 (oxysterol binding protein like 10)
- CLIC2 (CLIC family member 2)
- DPT (dermatopontin)
- LAMP3 (lysosome associated membrane protein 3)
- CCL19 (C-C motif chemokine ligand 19)
- GATA2 (GATA binding protein 2)
- SERPINB1 (serpin family B member 1)
- ACTG2 (actin gamma 2, smooth muscle)
